# CPC006 HCT116 6H-perhexiline maleate-10.0

Organism: Homo sapiens
Source: Enrichr library LINCS L1000 Chem Pert
Set type: genes differentially expressed after treatment with a drug or compound
Resource: https://clue.io/

Up-regulated or higher (112):
AAGAB, ABCA5, ADAMTS8, ADCY2, ADCY9, ADH5, ADRA2A, ADSL, AK2, APBB2, ARHGAP28, ARID4B, ASCL1, ASPN, ASRGL1, ATAD2, ATG9A, ATP6V0E1, BATF, BCKDK, BCL10, BCR, BHLHE40, BUB1, C2CD5,
CA12, CACYBP, CAPN10, CBFA2T2, CCDC144A, CCDC22, CCHCR1, CCL25, CCL5, CD163, CDC40, CDHR1, CFLAR, CHRDL1, CIZ1, CLCN7, CLCNKB, CLPX, CLTA, CLU, CNKSR1, CNOT3, COL1A1, COQ8A, CORO1A,
CREB3L1, CROCC, CTBP2, CYP3A43, DCAF10, DCTN5, DLEC1, DLGAP1, DLGAP4, DMP1, DNAI2, DNMT3L, DPYSL4, DSG2, DUSP5, EDA, EDNRB, EHMT1, EMX1, ENSA, EP400, EPN2, ERLIN1, FZD1, GAPDH,
GLRX, GNB5, GNG5, GPR12, GPRASP3, GTF2F1, GTF2H3, GTSE1, HAVCR1, HEBP1, HLF, HLTF, IL22RA1, JUN, KIF5C, LSM14A, MIA2, MSH6, NAXD, NOTCH1, NR0B1, NR0B2, NSUN6, PLCE1, PLS1,
POLD4, PTK2B, RPA2, SHTN1, SNCA, SNU13, STX1A, SYK, TCP10L3, TM4SF1, UBQLN2, ZWINT

Down-regulated or lower (37):
- ART3 (ADP-ribosyltransferase 3 (inactive))
- COPS8 (COP9 signalosome subunit 8)
- PTMA (prothymosin alpha)
- HUS1 (HUS1 checkpoint clamp component)
- CPOX (coproporphyrinogen oxidase)
- GP2 (glycoprotein 2)
- EIF4EBP1 (eukaryotic translation initiation factor 4E binding protein 1)
- LIPA (lipase A, lysosomal acid type)
- RRP12 (ribosomal RNA processing 12 homolog)
- HLA-DMA (major histocompatibility complex, class II, DM alpha)
- TLE1 (TLE family member 1, transcriptional corepressor)
- FOLR1 (folate receptor alpha)
- GABRR2 (gamma-aminobutyric acid type A receptor subunit rho2)
- IL16 (interleukin 16)
- ETHE1 (ETHE1 persulfide dioxygenase)
- PTPRF (protein tyrosine phosphatase receptor type F)
- ACAA2 (acetyl-CoA acyltransferase 2)
- ANGPT2 (angiopoietin 2)
- LINC00652 (long independently transcribed non-coding RNA 652)
- EED (embryonic ectoderm development)
- RXYLT1 (ribitol xylosyltransferase 1)
- NR4A2 (nuclear receptor subfamily 4 group A member 2)
- COPS7B (COP9 signalosome subunit 7B)
- IFRD2 (interferon related developmental regulator 2)
- HTR3A (5-hydroxytryptamine receptor 3A)
- FKBP4 (FKBP prolyl isomerase 4)
- LINC01565 (long independently transcribed non-coding RNA 1565)
- NPRL3 (NPR3 like, GATOR1 complex subunit)
- RFX5 (regulatory factor X5)
- FBN1 (fibrillin 1)
- NPC1 (NPC intracellular cholesterol transporter 1)
- ARSD (arylsulfatase D)
- PRDM2 (PR/SET domain 2)
- CASP3 (caspase 3)
- COPZ1 (coat protein complex I subunit zeta 1)
- APLNR (apelin receptor)
- GPAA1 (glycosylphosphatidylinositol anchor attachment 1)
